# BA-52-FW03_0.1uM

Organism: Homo sapiens
Source: Harmonizome dataset NIBR DRUG-seq U2OS MoA Box Gene Expression Profiles
Set type: drug perturbation
Association: gene-drug perturbation associations by differential expression of gene following drug perturbation
Measurement: gene expression by RNA-seq

Dose=0.1uM, Adenosine, Adenosine Receptor Agonists targeting ADORA1, ADORA2A, ADORA2B, ADORA3 (Novartis, 60961)

Increased expression (45):
- NT5DC2 (5'-nucleotidase domain containing 2)
- RPS5 (ribosomal protein S5)
- RPS15 (ribosomal protein S15)
- FAM50A (family with sequence similarity 50 member A)
- GNA12 (G protein subunit alpha 12)
- VPS28 (VPS28 subunit of ESCRT-I)
- MYL2 (myosin light chain 2)
- PPDPF (pancreatic progenitor cell differentiation and proliferation factor)
- POLR2F (RNA polymerase II, I and III subunit F)
- HSPB1 (heat shock protein family B (small) member 1)
- MRPL37 (mitochondrial ribosomal protein L37)
- TRMT112 (tRNA methyltransferase activator subunit 11-2)
- COX4I1 (cytochrome c oxidase subunit 4I1)
- LSM7 (LSM7 homolog, U6 small nuclear RNA and mRNA degradation associated)
- TIMM8B (translocase of inner mitochondrial membrane 8 homolog B)
- DLGAP5 (DLG associated protein 5)
- VPS35L (VPS35 endosomal protein sorting factor like)
- CCT7 (chaperonin containing TCP1 subunit 7)
- CDC20 (cell division cycle 20)
- YIF1A (Yip1 interacting factor homolog A, membrane trafficking protein)
- BCAR1 (BCAR1 scaffold protein, Cas family member)
- RPS18 (ribosomal protein S18)
- COX8A (cytochrome c oxidase subunit 8A)
- PRAF2 (PRA1 domain family member 2)
- NRBP1 (nuclear receptor binding protein 1)
- NDUFB11 (NADH:ubiquinone oxidoreductase subunit B11)
- S100A11 (S100 calcium binding protein A11)
- PLXNB2 (plexin B2)
- HSD17B10 (hydroxysteroid 17-beta dehydrogenase 10)
- UBE2C (ubiquitin conjugating enzyme E2 C)
- GTF2F1 (general transcription factor IIF subunit 1)
- ABHD14B (abhydrolase domain containing 14B)
- ACTN4 (actinin alpha 4)
- PDXK (pyridoxal kinase)
- SSC4D (scavenger receptor cysteine rich family member with 4 domains)
- SLC25A23 (solute carrier family 25 member 23)
- JUN (Jun proto-oncogene, AP-1 transcription factor subunit)
- SNRPB (small nuclear ribonucleoprotein polypeptides B and B1)
- PPP4C (protein phosphatase 4 catalytic subunit)
- FRG2 (FSHD region gene 2)
- KEAP1 (kelch like ECH associated protein 1)
- LGALS1 (galectin 1)
- HYAL2 (hyaluronidase 2)
- PTOV1 (PTOV1 extended AT-hook containing adaptor protein)
- THAP4 (THAP domain containing 4)

Decreased expression (81):
- S100A10 (S100 calcium binding protein A10)
- SEPTIN11 (septin 11)
- TMEM14A (transmembrane protein 14A)
- RPS6 (ribosomal protein S6)
- FJX1 (four-jointed box kinase 1)
- RPL9 (ribosomal protein L9)
- WASHC2A (WASH complex subunit 2A)
- ARL6IP1 (ARL6 interacting reticulophagy regulator 1)
- PURB (purine rich element binding protein B)
- SEC61B (SEC61 translocon subunit beta)
- SNX7 (sorting nexin 7)
- C1orf216 (chromosome 1 open reading frame 216)
- MTHFD2 (methylenetetrahydrofolate dehydrogenase (NADP+ dependent) 2, methenyltetrahydrofolate cyclohydrolase)
- SLC25A15 (solute carrier family 25 member 15)
- UBE2E2 (ubiquitin conjugating enzyme E2 E2)
- AAGAB (alpha and gamma adaptin binding protein)
- COA5 (cytochrome c oxidase assembly factor 5)
- RPS23 (ribosomal protein S23)
- SMYD2 (SET and MYND domain containing 2)
- HNRNPLL (heterogeneous nuclear ribonucleoprotein L like)
- CDK4 (cyclin dependent kinase 4)
- OGFRL1 (opioid growth factor receptor like 1)
- NUP54 (nucleoporin 54)
- SNX18 (sorting nexin 18)
- TWSG1 (twisted gastrulation BMP signaling modulator 1)
- PGK1 (phosphoglycerate kinase 1)
- NDUFS1 (NADH:ubiquinone oxidoreductase core subunit S1)
- RPS27A (ribosomal protein S27a)
- KATNA1 (katanin catalytic subunit A1)
- RPL7 (ribosomal protein L7)
- BAG2 (BAG cochaperone 2)
- LDHA (lactate dehydrogenase A)
- LRP12 (LDL receptor related protein 12)
- HINT1 (histidine triad nucleotide binding protein 1)
- ATP5PF (ATP synthase peripheral stalk subunit F6)
- NDN (necdin, MAGE family member)
- PMAIP1 (phorbol-12-myristate-13-acetate-induced protein 1)
- NCBP1 (nuclear cap binding protein subunit 1)
- P4HTM (prolyl 4-hydroxylase, transmembrane)
- USP36 (ubiquitin specific peptidase 36)
- DNTTIP2 (deoxynucleotidyltransferase terminal interacting protein 2)
- RPL21 (ribosomal protein L21)
- RRAS2 (RAS related 2)
- ZWILCH (zwilch kinetochore protein)
- ARL8B (ARF like GTPase 8B)
- CEP76 (centrosomal protein 76)
- OLA1 (Obg like ATPase 1)
- EEF1A1 (eukaryotic translation elongation factor 1 alpha 1)
- HECW1 (HECT, C2 and WW domain containing E3 ubiquitin protein ligase 1)
- TUB (TUB bipartite transcription factor)
- ESD (esterase D)
- ZFPM1 (zinc finger protein, FOG family member 1)
- CUL4A (cullin 4A)
- IER2 (immediate early response 2)
- UNG (uracil DNA glycosylase)
- MRFAP1 (Morf4 family associated protein 1)
- SRP14 (signal recognition particle 14)
- RNASE7 (ribonuclease A family member 7)
- CYCS (cytochrome c, somatic)
- MAGEH1 (MAGE family member H1)
- LPIN2 (lipin 2)
- RPL4 (ribosomal protein L4)
- LPIN1 (lipin 1)
- ERH (ERH mRNA splicing and mitosis factor)
- RPS20 (ribosomal protein S20)
- ALPP (alkaline phosphatase, placental)
- RPS17 (ribosomal protein S17)
- RPL27A (ribosomal protein L27a)
- TCF7L2 (transcription factor 7 like 2)
- ZC3H18 (zinc finger CCCH-type containing 18)
- STAG2 (STAG2 cohesin complex component)
- MPND (MPN domain containing)
- RAB7B (RAB7B, member RAS oncogene family)
- OIP5 (Opa interacting protein 5)
- KLF11 (KLF transcription factor 11)
- MBD4 (methyl-CpG binding domain 4, DNA glycosylase)
- ATXN7L3 (ataxin 7 like 3)
- JPT2 (Jupiter microtubule associated homolog 2)
- DPH7 (diphthamide biosynthesis 7)
- NFKBIA (NFKB inhibitor alpha)
- RPL12 (ribosomal protein L12)

Link: https://pubchem.ncbi.nlm.nih.gov/compound/60961
